# PCM1

Organism: Homo sapiens
Source: Harmonizome dataset CM4AI KOLF21J CRISPRi Gene Perturbation Atlas
Set type: gene perturbation
Association: gene-gene perturbation associations by differential expression of gene A following perturbation of gene B
Measurement: gene expression by RNA-seq

pericentriolar material 1. The protein encoded by this gene is a component of centriolar satellites, which are electron dense granules scattered around centrosomes. Inhibition studies show that this protein is essential for the correct localization of several centrosomal proteins, and for anchoring microtubules to the centrosome. Chromosomal aberrations involving this gene are associated with papillary thyroid carcinomas and a variety of hematological malignancies, including atypical chronic myeloid leukemia and T-cell lymphoma. [provided by RefSeq, Sep 2010] (NCBI Entrez Gene Database, 5108)

Increased expression (248):
IZUMO1, GNLY, CD209, CAMP, FGL1, OR2B6, UNC13C, HYAL4, RRAD, ZBTB42, TMEM100, PAX8, SLC46A1, OR52H1, NPAP1, RS1, LBHD1, TBX22, ZNF98, SLC22A14, OVGP1, PLVAP, TMPRSS11E, MYO7B, TXLNB,
SLC6A5, APOA2, CSMD3, BRICD5, B3GNT3, CDK18, CYP26A1, MRC1, MYL7, FAM181B, ABCA6, PRDM1, HES2, FAM9C, MISP, ABI3BP, FOXJ1, FETUB, SIGLEC1, TNC, NFAM1, GABRA6, MFAP5, KCNMB1, ARSF,
ARL17B, FAM221B, FABP12, STAP1, IZUMO4, CPNE8-AS1, SLC7A13, MCHR2, CD300LF, VN1R1, ZNF222, RHCE, COMMD3, TMPRSS6, TMPRSS3, XKRX, SPATA22, NFIX, DEPP1, CARMIL3, MAP3K4-AS1, C8orf90, CIMAP1D, GNG5B, C20orf204,
CFAP276, STPG3, CCDC196, FNDC11, ODAPH, DUSP29, CFC1, ZNF705A, TLR8, SCRT2, GOLGA7B, CXCL16, CD79A, GOLGA6L4, ERVFRD-1, NXPE1, ITK, IRF8, CAPN11, ZAN, TBX5, FAM186B, ARL14EPL, GATA2, OSTN,
MLANA, BEST3, COX8C, NPIPB7, OOSP1, VCX3A, CDKN2A, TMEM179, ZNF436, NR4A3, C5AR2, PCDHGB4, RPA4, DNAH12, IDI2, CEBPE, CLDN34, CTAGE15, LYG2, CXCR4, VAX2, MBOAT4, ALAS2, CD27, ACKR1,
MAPK15, SPINK9, ZMYND15, IL1A, TBPL2, PLCD4, SLC38A8, KRT222, PRSS37, CPSF4L, ALS2CL, ANKS4B, FCRLA, P2RX2, IGF2, KLK2, CALR3, SLCO2B1, MXRA5, TEKT2, APBB1IP, ENTPD3, GLOD5, LCN9, SLC6A11,
TP63, ALDH3B2, PRPH2, MAB21L2, TRIM50, CAGE1, GLRB, FOLH1, NXNL1, BTG4, OR51I2, CLEC18B, ITGAL, MEPE, RP1, AHSG, GPRC5D, MEIOB, MYOZ2, KIF12, ERAP2, CCDC83, RNASEL, PCDHGA11, TPRX1,
OR52N4, WFDC13, CD33, BHLHA15, MMP12, SEL1L2, TMEM45B, TYR, SYTL3, KCNH3, BCAS1, LAMB4, ONECUT3, TRPM8, TSPAN19, ST18, AGBL4, MOG, TEX35, EIF3M, AAMP, VSTM2B, POU5F2, SMYD3, ZNF76,
CDH11, LRRC8D, ITGAM, ALKAL1, INHBC, GABRB1, PRSS35, DDT, TMPRSS5, GOLGA6A, ANXA13, PF4, OPN1SW, SLITRK5, DOCK1, VRK2, ZNF672, TMEM101, TMSB4X, H2BC8, IL1R1, KHDC4, GK, KCNIP4, CELSR1,
HYI, CATSPERQ, PRMT1, YIPF4, PARPBP, CHD3, LMCD1, LAMA3, UQCR10, DNAJB11, CXorf38, KIF27, TRMT2B, ASIP, HYLS1, RPLP1, PPP4R2, SERINC2, CYB561D1, NYNRIN, WDR25, NUTF2, DPPA2

Decreased expression (93):
- BARD1 (BRCA1 associated RING domain 1)
- USP14 (ubiquitin specific peptidase 14)
- PCSK2 (proprotein convertase subtilisin/kexin type 2)
- TLNRD1 (talin rod domain containing 1)
- ACTN2 (actinin alpha 2)
- SLC16A3 (solute carrier family 16 member 3)
- IGSF10 (immunoglobulin superfamily member 10)
- PGBD4 (piggyBac transposable element derived 4)
- SYCE3 (synaptonemal complex central element protein 3)
- RGPD3 (RANBP2 like and GRIP domain containing 3)
- FBLN7 (fibulin 7)
- SPX (spexin hormone)
- RPH3A (rabphilin 3A)
- DCHS2 (dachsous cadherin-related 2)
- LHX1 (LIM homeobox 1)
- ST8SIA4 (ST8 alpha-N-acetyl-neuraminide alpha-2,8-sialyltransferase 4)
- RBP2 (retinol binding protein 2)
- DCST1 (DC-STAMP domain containing 1)
- TGFBI (transforming growth factor beta induced)
- CORO1A (coronin 1A)
- H4C11 (H4 clustered histone 11)
- SMIM38 (small integral membrane protein 38)
- GOLGA6L7 (golgin A6 family like 7)
- SLC10A1 (solute carrier family 10 member 1)
- CDK4 (cyclin dependent kinase 4)
- ZNF597 (zinc finger protein 597)
- ZNF99 (zinc finger protein 99)
- HAAO (3-hydroxyanthranilate 3,4-dioxygenase)
- C1orf53 (chromosome 1 open reading frame 53)
- CSTL1 (cystatin like 1)
- SULT1A2 (sulfotransferase family 1A member 2)
- NAGS (N-acetylglutamate synthase)
- NPIPA6 (nuclear pore complex interacting protein family, member A6)
- GTF2A1L (general transcription factor IIA subunit 1 like)
- LOXHD1 (lipoxygenase homology PLAT domains 1)
- ADORA1 (adenosine A1 receptor)
- PDE2A (phosphodiesterase 2A)
- ADAP2 (ArfGAP with dual PH domains 2)
- DNAJC28 (DnaJ heat shock protein family (Hsp40) member C28)
- SEMG1 (semenogelin 1)
- PLGLB1 (plasminogen like B1)
- AOC2 (amine oxidase copper containing 2)
- CBFA2T3 (CBFA2/RUNX1 partner transcriptional co-repressor 3)
- ALOX12B (arachidonate 12-lipoxygenase, 12R type)
- FBXO15 (F-box protein 15)
- LY6G5C (lymphocyte antigen 6 family member G5C)
- GHDC (GH3 domain containing)
- NAP1L3 (nucleosome assembly protein 1 like 3)
- CCZ1 (CCZ1 vacuolar protein trafficking and biogenesis associated)
- ZNF45 (zinc finger protein 45)
- PCM1 (pericentriolar material 1)
- CPAMD8 (C3 and PZP like alpha-2-macroglobulin domain containing 8)
- TIMM8A (translocase of inner mitochondrial membrane 8A)
- FBLN5 (fibulin 5)
- TZMP1 (transition zone microprotein 1)
- NAA16 (N-alpha-acetyltransferase 16, NatA auxiliary subunit)
- ST3GAL5 (ST3 beta-galactoside alpha-2,3-sialyltransferase 5)
- DCBLD1 (discoidin, CUB and LCCL domain containing 1)
- PTPRS (protein tyrosine phosphatase receptor type S)
- POLI (DNA polymerase iota)
- PLXND1 (plexin D1)
- ADAMTS12 (ADAM metallopeptidase with thrombospondin type 1 motif 12)
- SUCO (SUN domain containing ossification factor)
- FAM107B (family with sequence similarity 107 member B)
- MAML3 (mastermind like transcriptional coactivator 3)
- UBC (ubiquitin C)
- YLPM1 (YLP motif containing 1)
- ARID3B (AT-rich interaction domain 3B)
- UVSSA (UV stimulated scaffold protein A)
- NR5A2 (nuclear receptor subfamily 5 group A member 2)
- FBXO5 (F-box protein 5)
- PRKDC (protein kinase, DNA-activated, catalytic subunit)
- HEATR3 (HEAT repeat containing 3)
- MPV17 (mitochondrial inner membrane protein MPV17)
- KLHL32 (kelch like family member 32)
- UBXN2A (UBX domain protein 2A)
- CEP135 (centrosomal protein 135)
- KCTD19 (potassium channel tetramerization domain containing 19)
- CRTC2 (CREB regulated transcription coactivator 2)
- TSPAN4 (tetraspanin 4)
- LMNB1 (lamin B1)
- PLPPR1 (phospholipid phosphatase related 1)
- SLC15A2 (solute carrier family 15 member 2)
- PRKD3 (protein kinase D3)
- MACROH2A1 (macroH2A.1 histone)
- NRDE2 (NRDE-2, necessary for RNA interference, domain containing)
- SRPRA (SRP receptor subunit alpha)
- MISO1 (mitochondrial inner membrane subdomain organizer 1)
- KALRN (kalirin RhoGEF kinase)
- RLIM (ring finger protein, LIM domain interacting)
- F2RL1 (F2R like trypsin receptor 1)
- PARP6 (poly(ADP-ribose) polymerase family member 6)
- PITPNM2 (phosphatidylinositol transfer protein membrane associated 2)
